# CPC010 HT29 6H-BRD-U86222656-10.0

Organism: Homo sapiens
Source: Enrichr library LINCS L1000 Chem Pert
Set type: genes differentially expressed after treatment with a drug or compound
Resource: https://clue.io/

Up-regulated or higher (103):
- CCR9 (C-C motif chemokine receptor 9)
- ARHGEF3 (Rho guanine nucleotide exchange factor 3)
- DCLK1 (doublecortin like kinase 1)
- AASS (aminoadipate-semialdehyde synthase)
- CDC40 (cell division cycle 40)
- SH3BP5 (SH3 domain binding protein 5)
- NOTCH1 (notch receptor 1)
- AP1M2 (adaptor related protein complex 1 subunit mu 2)
- B9D2 (B9 domain containing 2)
- TLCD3A (TLC domain containing 3A)
- HSPG2 (heparan sulfate proteoglycan 2)
- HSP90B1 (heat shock protein 90 beta family member 1)
- CACNG4 (calcium voltage-gated channel auxiliary subunit gamma 4)
- HEBP1 (heme binding protein 1)
- LYRM1 (LYR motif containing 1)
- VAV3 (vav guanine nucleotide exchange factor 3)
- RPL18 (ribosomal protein L18)
- BAP1 (BRCA1 associated deubiquitinase 1)
- AGK (acylglycerol kinase)
- COPZ2 (coat protein complex I subunit zeta 2)
- IGFBP1 (insulin like growth factor binding protein 1)
- REG1CP (regenerating family member 1 gamma, pseudogene)
- UBQLN2 (ubiquilin 2)
- BSPRY (B-box and SPRY domain containing)
- DSG2 (desmoglein 2)
- ATP11A (ATPase phospholipid transporting 11A)
- DICER1 (dicer 1, ribonuclease III)
- OR10H2 (olfactory receptor family 10 subfamily H member 2)
- FN1 (fibronectin 1)
- CLDN7 (claudin 7)
- RHOV (ras homolog family member V)
- HEMK1 (HemK methyltransferase 1, mitochondrial release factors N(5)-glutamine)
- APOC4 (apolipoprotein C4)
- HDC (histidine decarboxylase)
- RAC2 (Rac family small GTPase 2)
- MELK (maternal embryonic leucine zipper kinase)
- ASGR2 (asialoglycoprotein receptor 2)
- CDADC1 (cytidine and dCMP deaminase domain containing 1)
- CDHR1 (cadherin related family member 1)
- EDA (ectodysplasin A)
- ZNF586 (zinc finger protein 586)
- AP2S1 (adaptor related protein complex 2 subunit sigma 1)
- GPR22 (G protein-coupled receptor 22)
- ANKRA2 (ankyrin repeat family A member 2)
- SORBS3 (sorbin and SH3 domain containing 3)
- GPR107 (G protein-coupled receptor 107)
- HLF (HLF transcription factor, PAR bZIP family member)
- CALR (calreticulin)
- MNAT1 (MNAT1 component of CDK activating kinase)
- YJU2 (YJU2 splicing factor homolog)
- ERGIC3 (ERGIC and golgi 3)
- CYLD (CYLD lysine 63 deubiquitinase)
- C5 (complement C5)
- DGCR11 (DiGeorge syndrome critical region gene 11)
- CD44 (CD44 molecule (IN blood group))
- BATF (basic leucine zipper ATF-like transcription factor)
- CACNG5 (calcium voltage-gated channel auxiliary subunit gamma 5)
- REEP5 (receptor accessory protein 5)
- KLHL21 (kelch like family member 21)
- CEP83 (centrosomal protein 83)
- AKAP9 (A-kinase anchoring protein 9)
- HLTF (helicase like transcription factor)
- HNF4G (hepatocyte nuclear factor 4 gamma)
- GLP2R (glucagon like peptide 2 receptor)
- ALDH3A1 (aldehyde dehydrogenase 3 family member A1)
- BCLAF1 (BCL2 associated transcription factor 1)
- EP300 (EP300 lysine acetyltransferase)
- ARHGEF15 (Rho guanine nucleotide exchange factor 15)
- EN1 (engrailed homeobox 1)
- NAXD (NAD(P)HX dehydratase)
- IGHM (immunoglobulin heavy constant mu)
- EDEM3 (ER degradation enhancing alpha-mannosidase like protein 3)
- AK2 (adenylate kinase 2)
- ADH5 (alcohol dehydrogenase 5 (class III), chi polypeptide)
- DNAI2 (dynein axonemal intermediate chain 2)
- PHGDH (phosphoglycerate dehydrogenase)
- FDFT1 (farnesyl-diphosphate farnesyltransferase 1)
- APOE (apolipoprotein E)
- COL1A1 (collagen type I alpha 1 chain)
- ARHGAP33 (Rho GTPase activating protein 33)
- CNPY2 (canopy FGF signaling regulator 2)
- CAPG (capping actin protein, gelsolin like)
- ATP2C1 (ATPase secretory pathway Ca2+ transporting 1)
- HOMER2 (homer scaffold protein 2)
- CCL25 (C-C motif chemokine ligand 25)
- JPT2 (Jupiter microtubule associated homolog 2)
- FAM149B1 (family with sequence similarity 149 member B1)
- ERLIN1 (ER lipid raft associated 1)
- UBE2C (ubiquitin conjugating enzyme E2 C)
- AKAP8L (A-kinase anchoring protein 8 like)
- ESR1 (estrogen receptor 1)
- CTRB2 (chymotrypsinogen B2)
- ENDOU (endonuclease, poly(U) specific)
- VWA7 (von Willebrand factor A domain containing 7)
- CD81 (CD81 molecule)
- HSPH1 (heat shock protein family H (Hsp110) member 1)
- UTP14A (UTP14A small subunit processome component)
- PTK2B (protein tyrosine kinase 2 beta)
- EPOR (erythropoietin receptor)
- DERA (deoxyribose-phosphate aldolase)
- CHD8 (chromodomain helicase DNA binding protein 8)
- AKR1B1 (aldo-keto reductase family 1 member B)
- SUB1 (SUB1 regulator of transcription)

Down-regulated or lower (30):
ADGRG1, ALDH9A1, ALDOA, ASAH1, AURKA, BLMH, CA4, CCNC, CHML, CLEC1B, DTNA, EGFR, HAVCR1, IL16, ITGBL1, ITSN1, L1CAM, LAMB4, LPGAT1, LRPAP1, NRIP3, OPRM1, PLCB3, PLEKHH3, PPP1R26,
PRMT8, SLC26A1, SMNDC1, STAT5B, TMT1A
